Perturbed factor: PRKCL1 (DataSet_03_215)
Species: Homo sapiens
Database: KnockTF
Method: differential expression after knockdown or knockout of a transcription factor or cofactor; direction is not given

Most changed genes, in the source's order (500):
NCOA3 PDE9A PKN1 APPBP2 RIPK1 NF2 CTDSP2 ACTN2 SKIL AKR1C1 GLI2 TIMP1 CXCL8 DNASE1L3 NMI RELN CYP27B1 TNFAIP3 TRPC1 DPP6 MMP13 CFHR4 LMO2 CAV1 FAS
FHL2 SEMA5A PKIB STAR CCL5 HEY2 TGIF1 KRT6C AKAP12 USP26 CXADR IGFBP6 TACR3 MSMO1 KDELR3 ID2 MID1 MUC20 GSTA2 SI ATF3 CPSF6 LOX HSD17B6 CD302
ST8SIA1 FGL2 SFRP1 H4C14 SLC12A1 CYP3A4 CEACAM5 MT1B DDC ETFA FN1 INPP5D SCN1B MLLT3 ACO1 ANTXR1 CDC27 CACNB3 SDC4 COL16A1 NPAT APOBEC3B RB1 IRF2 GSN
LIFR WAS LCP1 BTG3 ECM1 ITK GCG GLIPR1 UBE2V1 HS3ST1 NCKAP1L RUNX2 GLI3 MX2 IMPA1 ITGAV CARM1 GALNT3 CREB3L2 ARRB2 GZMA MYCN DDB2 TCEA1 RLN2
AKR1C3 RNASEL GNAI2 ACHE EXTL2 PRKAR2B THBS1 PPP3CB SHBG ROR1 NCOA7 MMP2 PTPRR EFCAB6 ACTN4 CITED2 TSHB S100A11 CDC25C NCOR2 PNRC1 KLF10 GLRX RBAK FABP2
CDK4 KLK4 NCK1 CYP19A1 MAPK8 TEAD4 HSPA2 ZMIZ2 DSP OXTR ETV6 MTHFR C4B ZIC2 CYP3A7 AKAP13 NFKB1 MAPKAPK3 BMP2 PA2G4 PCDH11X ZZZ3 ERO1A ZNF267 DHRS2
SMARCA1 NEFL ASRGL1 PML IQGAP2 TRO LAMA4 HSD3B2 ITGA3 ADORA2B CALD1 KIF20A PMAIP1 CUX1 GPI OCLN ST3GAL1 CCNG2 KLF4 SPDEF ETV1 ENPP5 JUN RAN NR2C1
JUP NSD2 IFNGR2 SVIL UXT ARHGDIA RECQL SOX4 EMP2 CLDN12 RNASE4 GSK3B PTPN12 SEC14L1 TRAM2 LRRC31 PURA TFF2 ZNF268 ALCAM LIG1 GAPDH ADSS2 CSTB LRRC14
FERMT2 GNL1 LATS2 TBP TRIM36 TRPV5 TGFB1I1 PATZ1 HLA-E TWF1 KCNJ2 MCCC2 FTH1 RBMX DTL SSBP2 ENO2 BPTF PEPD MAP4K5 EXO1 CLDN8 IL11 ABI2 EGR3
SLC38A2 STS IFIT5 IGFBP3 CDC6 RAB6A HMGN3 ZNF148 RCAN1 COMMD1 ARHGEF12 NENF CD4 MAN2B1 ANXA2 GCLM OSR2 TOB2 PIK3CG NFIA ESD CHAF1B SEC24A PRIM1 ERCC1
RPLP0 ENPP1 IGF2 POLR2A INSIG1 ELF3 HSD3B1 MEIS1 FCER2 DUSP4 RAD9A PAQR7 NRIP1 YWHAH SRA1 TMPRSS2 IL6 MYLK ANXA4 PDLIM7 SRSF2 RNF2 PIAS3 GSTT2 FKBPL
MICAL1 SMAD3 SLC22A3 AGL RCN1 SEPTIN7 DNAJB1 AQP5 SERPINI1 CYP17A1 TRPV6 EHMT2 ACTG2 SNAP25 ARID5A PLA2G4A TCF7 CCT7 TSNAX ATP2A1 BRCA1 PPIA H3C10 DHCR24 CA12
CTNND1 JADE2 ARHGAP11A ZFX PHYH CYP7A1 ARL1 PTPA KCNAB2 MTMR9 UBE3A RHOA MAP3K10 HERC1 NELFCD ZNF195 MAF MAP3K11 EGFR HSF2 KAT2B ST7 UBC GNAQ MMD
NPPC CCNA2 HSF1 AGPAT2 PDIA5 RRP7A PAQR9 AMIGO2 TIGD1 SOCS2 LASP1 YY1 H2AC13 SMC6 RBBP6 CAPRIN1 MALT1 PSMD8 EPS8 CCNG1 HNRNPA1 AFF3 CLK2 SIRT1 LRBA
ALDH1A3 SDCBP MRPS6 IFNA21 DSCC1 JADE3 SLC12A2 RNF6 ARID1B BAZ1A HIVEP3 ARL4D SMARCAD1 RHOB HTATIP2 WDHD1 RPL13A CAPZA2 TRIP4 ZNF133 DDT CSH1 TIA1 GNB4 GGCX
BARD1 RASA1 SORBS3 PMS1 VHL CTSB LGALS8 HSPA8 SS18 COLEC12 ACADM CPS1 HSD17B3 C9 AIF1 MGMT CALCRL GCHFR PDGFRA UGT2B15 NUP58 ATP1A1 TMED2 ACADSB PPP1CC
VAV3 PRKACB EP300 KTN1 IGF1 ACTN1 NDUFA9 RAD50 CHD8 POMC KMT2A EDA FKBP4 UGT2B17 NME3 VAPA PDE7A COL5A2 H2AZ1 TFRC FBXW2 UCHL5 MTDH PARK7 PRKCA
TFPI KDM5D RBPJ EXTL3 PRR15L TNFAIP8 SUMO3 SQSTM1 HMBS SLBP P4HA1 UBE2I HELZ2 CDC25B PSMC3 LAT2 HES6 AKR1D1 TAF6 HMGCL CRIP1 SELENBP1 CD59 PSMC3IP SNX19
IPO5 ERI2 PAQR5 DYNLT3 ASAH1 SDHA HSP90AA1 PTPRM RPAP3 GPC1 NFKBIA MRPS27 STXBP1 PACSIN2 WRN TUSC3 GABRB3 PTEN ACKR3 RARA STAT3 APC SRD5A3 PAWR NPC1
HERC3 SLC4A3 FEZ2 PTCH2 C1orf21 CREB3 ADK COX5A HIBADH TNRC6B MAPT EFNB1 MDM2 GFER SSB UBE2D3 AP3S1 UBE2G1 CCNC NET1 KLK2 FMO5 MPZL1 HDAC7 HSD17B10
